Organism: Homo sapiens
Source: Harmonizome dataset CMAP Signatures of Differentially Expressed Genes for Small Molecules
Set type: small molecule perturbation
Association: gene-small molecule associations by differential expression of gene following small molecule perturbation
Measurement: gene expression by microarray

Increased expression (97):
ENG PDE2A HIC2 PRDX2 KIRREL1 OVOL1 LILRB3 CEACAM21 CDC25C LLPH ARTN IRF4 DNAAF1 ACADS ASPHD1 GGT1 BAIAP2 APBB1 DUSP1 MAS1 RNF17 PML GP2 CLEC4M INKA2
NUP214 RABGAP1L NRP2 AFF1 TAAR3P PSG9 KCNH2 OBSL1 ACSBG1 CALM1 L3MBTL1 PURA ICA1 BBC3 APOA4 ITGB3 ATF6B GATA2 FBXO21 CFHR5 TBX1 GPR19 LAT2 DNMT3A APP
ABCA8 PDE8B TRAF4 CRAT PHOX2B BCAM CCDC121 PAWR HDAC6 CES1 HCP5 PDE4DIP RAD51 MC2R MMP14 ACP3 ZSCAN2 FGB H3C7 CLBA1 NPHP4 EPB41L5 RNF5 LGALS4 LINC03124
S100A12 PRMT2IP LMX1B RGS17 ZCWPW1 WIZ PGP WNT10B MIER2 MPZ SPO11 CSF2 IL32 TRH UBE2I KCNJ5 PSG4 HSPA6 CEL MVD SLCO1A2 LRRK1

Decreased expression (99):
- ABCB8 (ATP binding cassette subfamily B member 8)
- AFF4 (ALF transcription elongation factor 4)
- AIPL1 (AIP like 1 HSP90 co-chaperone)
- AK5 (adenylate kinase 5)
- ALG12 (ALG12 alpha-1,6-mannosyltransferase)
- ANKFY1 (ankyrin repeat and FYVE domain containing 1)
- BAHCC1 (BAH domain and coiled-coil containing 1)
- BBOF1 (basal body orientation factor 1)
- BCL11B (BCL11 transcription factor B)
- BMP4 (bone morphogenetic protein 4)
- BRIP1 (BRCA1 interacting DNA helicase 1)
- BTF3P12 (basic transcription factor 3 pseudogene 12)
- C1orf105 (chromosome 1 open reading frame 105)
- CAMKMT (calmodulin-lysine N-methyltransferase)
- CCNJL (cyclin J like)
- CEP295 (centrosomal protein 295)
- CGREF1 (cell growth regulator with EF-hand domain 1)
- CHRNA5 (cholinergic receptor nicotinic alpha 5 subunit)
- CHST8 (carbohydrate sulfotransferase 8)
- CIDEC (cell death inducing DFFA like effector c)
- CLSTN3 (calsyntenin 3)
- CMKLR2 (chemerin chemokine-like receptor 2)
- COBL (cordon-bleu WH2 repeat protein)
- COX6A2 (cytochrome c oxidase subunit 6A2)
- CUZD1 (CUB and zona pellucida like domains 1)
- CWF19L1 (CWF19 like cell cycle control factor 1)
- DAGLA (diacylglycerol lipase alpha)
- DAPP1 (dual adaptor of phosphotyrosine and 3-phosphoinositides 1)
- DNAAF11 (dynein axonemal assembly factor 11)
- DNAJC3 (DnaJ heat shock protein family (Hsp40) member C3)
- DNM3 (dynamin 3)
- DOCK1 (dedicator of cytokinesis 1)
- DZANK1 (double zinc ribbon and ankyrin repeat domains 1)
- EFNB1 (ephrin B1)
- EIF2S3 (eukaryotic translation initiation factor 2 subunit gamma)
- EML4 (EMAP like 4)
- FAM120C (family with sequence similarity 120 member C)
- FBXL7 (F-box and leucine rich repeat protein 7)
- FBXW7 (F-box and WD repeat domain containing 7)
- GAN (gigaxonin)
- GK3 (glycerol kinase 3)
- GNA13 (G protein subunit alpha 13)
- GPRASP1 (G protein-coupled receptor associated sorting protein 1)
- GTPBP2 (GTP binding protein 2)
- H1-3 (H1.3 linker histone, cluster member)
- HELZ (helicase with zinc finger)
- HOXB9 (homeobox B9)
- HSPA1L (heat shock protein family A (Hsp70) member 1 like)
- IKZF5 (IKAROS family zinc finger 5)
- KCTD20 (potassium channel tetramerization domain containing 20)
- KDM7A (lysine demethylase 7A)
- KLF3 (KLF transcription factor 3)
- LOC100127972
- LOC257152
- LOC390998
- MAP3K20 (mitogen-activated protein kinase kinase kinase 20)
- MBIP (MAP3K12 binding inhibitory protein 1)
- MFHAS1 (multifunctional ROCO family signaling regulator 1)
- NPFFR1 (neuropeptide FF receptor 1)
- NPIPB3 (nuclear pore complex interacting protein family member B3)
- OLFML2A (olfactomedin like 2A)
- PAIP2B (poly(A) binding protein interacting protein 2B)
- PAQR6 (progestin and adipoQ receptor family member 6)
- PARP3 (poly(ADP-ribose) polymerase family member 3)
- PCYT2 (phosphate cytidylyltransferase 2, ethanolamine)
- PID1 (phosphotyrosine interaction domain containing 1)
- PODXL2 (podocalyxin like 2)
- PRELID3A (PRELI domain containing 3A)
- PRPF39 (pre-mRNA processing factor 39)
- RAB11FIP1 (RAB11 family interacting protein 1)
- RELB (RELB proto-oncogene, NF-kB subunit)
- RIN1 (Ras and Rab interactor 1)
- ROM1 (retinal outer segment membrane protein 1)
- SCEL (sciellin)
- SENP2 (SUMO specific peptidase 2)
- SERGEF (secretion regulating guanine nucleotide exchange factor)
- SETD1A (SET domain containing 1A, histone lysine methyltransferase)
- SH3TC1 (SH3 domain and tetratricopeptide repeats 1)
- SLC17A5 (solute carrier family 17 member 5)
- SLC20A2 (solute carrier family 20 member 2)
- SLC9A5 (solute carrier family 9 member A5)
- SLC9A7 (solute carrier family 9 member A7)
- SNRPN (small nuclear ribonucleoprotein polypeptide N)
- SPAG4 (sperm associated antigen 4)
- SPIDR (scaffold protein involved in DNA repair)
- SRD5A3 (steroid 5 alpha-reductase 3)
- STRN (striatin)
- TBL1XR1 (TBL1X/Y related 1)
- THBS3 (thrombospondin 3)
- TIMM10B (translocase of inner mitochondrial membrane 10B)
- TMCC2 (transmembrane and coiled-coil domain family 2)
- TOPORS (TOP1 binding arginine/serine rich protein, E3 ubiquitin ligase)
- TUBA3C (tubulin alpha 3c)
- TUBB2B (tubulin beta 2B class IIb)
- ZNF215 (zinc finger protein 215)
- ZNF286A (zinc finger protein 286A)
- ZNF573 (zinc finger protein 573)
- ZNF667 (zinc finger protein 667)
- ZNF749 (zinc finger protein 749)

Gene set: fenbufen-3721
